Organism: Homo sapiens
Source: Harmonizome dataset LINCS L1000 CMAP CRISPR Knockout Consensus Signatures
Set type: gene perturbation
Association: gene-gene associations by differential expression of gene A following perturbation of gene B
Measurement: gene expression by L1000 assay

Increased expression (249):
AKR7A2 PTK2 OLFM4 SNCA CASP10 IDO1 MS4A6A SNX11 RNF144A COL4A5 CPVL CTSH LCN2 TGM2 EPHB2 REG1A AGR2 CD86 PCP4 FGL2 SIDT2 CXCL9 GALC ACP3 COQ8A
CCR7 BASP1 TNFSF10 ERAP2 CHKB LGR5 IRS2 GIMAP6 TMOD1 FZD5 REG3A ALDH1A2 CXCL11 PIP5K1B ENTPD1 CST3 CHN2 PLN RNASE1 ALAS2 SORD MDK MNDA CLGN CSGALNACT1
TRIB2 SLC24A3 ITK ABCC4 GMPR KYNU CXCL10 TM7SF2 NIBAN1 S100A12 PRAME MICAL2 PTP4A3 SLC25A11 TGFBI MAN1C1 SAMSN1 CDH3 MS4A4A PSAP NMU CDC20 DEFA5 NUDT4 CD40
TCIM PFKM GNAO1 SELL ENO2 ODC1 PLBD1 BCAS3 GBP1 RNASE6 IL10RA TSPAN15 GALNT12 LRIG1 MARCHF8 ATP8A1 PAK1 CD2 MAGEA3 ADAMDEC1 ANO10 SLC15A2 RARRES1 PITPNC1 GYG1
TNFAIP2 PCGF2 PPP3CB MYCL FCGR2A GIMAP4 SAMHD1 PRKCA CCR2 MPP1 COL9A2 RAMP1 P2RY13 DEFA6 POLR1D AHSP CCNB2 SLC39A4 NCKIPSD RNASE2 HMBS TAL1 MLPH MAGED1 HDAC4
GPR65 AARS1 BIRC3 SLC44A4 CXCL13 FCER1G NME4 FIS1 COCH ELOVL5 GREB1 KANK2 XK IPCEF1 COL4A6 CLEC4A KLRB1 PKIG MX2 BTG2 XCL1 NACC2 CD48 PLAT STXBP6
ANXA3 SYNGR2 DES CHST2 KIF1B MAL GPRASP1 HBD SERPINB6 FUCA1 TRMT5 CD4 WARS1 USP48 HLA-DMB GZMK REG1B ALOX5 FCGR2B DDOST FCN1 COL18A1 NFE2L3 OGFOD3 CADPS2
DEPP1 PELI2 NCF2 GALNT7 MRPS16 GCA HNMT RAB38 IL2RB TFF1 EMX2 SFRP1 SRC NLRP2 CCL5 ACTN1 GZMA CBX7 DNMT3A NBL1 PRKAR2B SLC7A7 AKR7A3 SOCS1 FADS1
ARHGAP6 TJP2 SLC4A1 TSPAN8 DPYD BCL2A1 LAMC1 F13A1 HMGN2 P2RY14 KAT2B LAMA5 SVIL KCNN2 NDRG3 BST2 FAM117A RPS4Y1 IDH2 SNX10 LY75 C1orf115 CD1D CHMP4A DET1
DHRS9 PIP4K2A TFDP2 CLSTN1 THOC5 SORT1 TIAM1 NEFH DENND2B FHIT SSX1 PRF1 SEMA3C CD8A CASC3 INPP5A HBB ECHDC2 SEMA4C ASNS SLC6A8 LDLRAD4 RTN1 IFITM1

Decreased expression (250):
KRT14, KRT23, PERP, KRT5, CRABP2, CASP2, SCGB2A2, DSP, KRT15, CA12, GLOD4, CXCL14, THBS2, CCN2, MAP7, RGCC, KLF6, SERPINB5, ADM, FABP5, SNAI2, BGN, POLR2D, TIMP3, SLC38A1,
PEG10, RBM34, FABP4, SCGB1D2, SCGB2A1, TAGLN, POSTN, EIF5A, SDC2, EZR, HOXC6, TMEM45A, AUTS2, SWAP70, GAS1, TXN, DDX21, KRT17, NFATC3, SGK1, MRPL18, SPRR3, EMP1, LAPTM4A, ACAT2,
GABRP, TRIM29, TM4SF1, S100A2, SIRT3, DUSP11, AZGP1, CRYAB, IFNGR1, KRT6B, NNMT, AREG, HSPA1A, HTRA1, PAPSS1, CLEC2B, TCP1, RAB14, ABCB1, PDE4B, VPS4B, TNFAIP6, HMGCS2, PXDN, CTSZ,
SDC1, MMP1, SPIN1, RND3, DSG3, INHBA, SH3BGRL3, SS18, LUM, SPINK2, DKK1, HOXC10, MGLL, SNX7, SGCE, AQP3, MRPL13, HSD17B2, KRT16, SLPI, MYO1B, ENAH, EPS8L2, ATP8B1, PRNP,
CRABP1, EIF6, PTS, STK10, SERPINB2, ELOC, KCTD9, NEAT1, EXOC5, S100A11, HACD2, ANXA1, G0S2, FDX1, HNRNPA0, SLC35D1, BHLHE41, ATP6V1C1, NCK1, PLEKHM1, ZBTB35, EIF2S3, CYP27B1, PTPN13, SEPTIN10,
MBD1, UGT2B28, RAB1A, TMBIM6, EFHD1, GOLT1B, IFI27, DUSP1, LAMTOR3, PTPRE, PLS3, PABPC3, MCL1, YIPF5, DSC2, MAN1A1, BAALC, TACSTD2, SPRR1A, BRD2, PIP, TRAM1, ECM1, JMJD6, TSPO,
PTTG1IP, PDZK1, WEE1, SERPINA5, SCRG1, SLC2A3, SCAMP1, YAF2, KRT19, CYTL1, PMAIP1, ANKRD12, FYN, CRP, FN1, COXFA4L2, VTCN1, TM9SF3, GLTP, DNAJA1, SPRR1B, CEACAM1, GSTA1, LRRFIP1, BICC1,
UBA6, RIDA, PAPSS2, AZIN1, EMP2, CGA, MEX3C, APOH, RRAGC, GOT1, CA2, TP63, ITGBL1, LGALS4, CLEC3B, F3, TRPS1, SCD5, COL6A3, KRT13, SERINC1, MIR22HG, ACAA2, NTRK2, HNRNPAB,
UBR5, IGFBP6, CYP3A5, CPT1A, AHNAK, CLDND1, PCDH9, PRDX1, TAF9B, MCM2, ENPP1, BBOX1, OSTF1, EFNA1, SLC16A6, CTSA, PTN, TVP23B, AKR1C2, CD9, ATAD2, FCN3, PELI1, MPC1, CRYZ,
CNOT7, CFD, PPP1R3C, ZNF665, CTSD, LY6E, RAPGEF5, HNRNPL, CALML3, PCOLCE, COMP, ADGRG2, PKP2, STC2, LMAN1, RUNX1, APH1A, PITX3, HSPA9, FNDC3B, DDX3X, LCP1, EN1, UGT2B4, TPD52L1

Gene set: SMARCD1
SWI/SNF related, matrix associated, actin dependent regulator of chromatin, subfamily d, member 1. The protein encoded by this gene is a member of the SWI/SNF family of proteins, whose members display helicase and ATPase activities and which are thought to regulate transcription of certain genes by altering the chromatin structure around those genes. The encoded protein is part of the large ATP-dependent chromatin remodeling complex SNF/SWI and has sequence similarity to the yeast Swp73 protein. Two transcript variants encoding different isoforms have been found for this gene. [provided by RefSeq, Jul 2008] (NCBI Entrez Gene Database, 6602)
Link: https://ncbi.nlm.nih.gov/gene/6602
